FOSL1 KO MOUSE GSE43695 CREEDSID GENE 429
Mus musculus, Enrichr library TF Perturbations Followed by Expression

Study: GSE43695
Set type: genes differentially expressed after knockdown, knockout, mutation or overexpression of the named gene
Resource: http://www.ncbi.nlm.nih.gov/geo/

Up-regulated or higher (170):
Chrdl1, Ociad2, Uprt, Hibadh, Muc5b, Abhd1, Cxcl13, Tecrl, Cd177, Fcamr, Ptgfr, Ddc, Usp9y, Inpp4b, Cemip, Reg3g, Cyp2e1, Ppwd1, Rny1, Pigr, Cldn1, Adck1, Ift70b, Scn3a, Fbp2,
Bmp2, Ankrd55, Tnfrsf10b, Pcdhb10, Ccdc149, Lum, Fabp4, Retn, Cyp1a1, B3galt2, Steap4, Nrxn1, Tmed6, Pcdhb9, Atp13a4, Cttnbp2, Snord53, Sycp1, Fabp1, Bmp5, Lypd4, Slitrk6, Ccr1, Fbp1, Gfra2,
Olfml2b, Veph1, Kcne3, Pde4d, Nrcam, Atp10d, Adipoq, Tubb3, Klhl4, Sfrp1, Rarres1, Saa4, Cftr, Sptssb, Serpinb12, Aoc3, Naalad2, Klk13, C1qtnf2, Fgfbp1, Pglyrp1, Ccdc122, Slc7a11, Fhl5, Ltf,
Nos2, Cpn1, H2bc18, Sycp3, Il4i1, Sv2c, Tfe3, Alpl, Snord52, S100g, Macroh2a2, Ctse, Nphs2, Ptpn4, Clmp, P4ha3, Tnfrsf17, Scn3b, Ccl20, Baiap2l1, Plin1, Mmrn1, Impdh2, Itih4, Myh7,
Snord58b, Lgi2, Daam2, Tubb6, Gatm, Mboat2, Ccl8, Ccdc85a, Il1rl1, Igf1, Clstn2, CLCA4, Vnn1, Adam23, Arhgap40, Hk3, Prelid2, Ccnyl1, Pgm5, Tc2n, Zdhhc2, Tlr6, Tspan6, Ccl28, Gp2,
Hs6st3, Pamr1, Edil3, Cuedc1, Tmod4, Ndn, SAA3P, Orm1, Tlcd2, CLCA3P, Ncr1, Agr2, PCDHB18P, Ros1, Snca, Snord1b, Snord38a, Ighg3, Chst8, Cfd, P2ry14, Flt3, Pi15, Greb1, Pm20d1,
Hhip, Il1a, Guca1a, Mest, Smpx, Nobox, Cytl1, Pdk4, Igkc, Mir568, Aspn, Atp1a4, Muc5ac, Kazald1, Eda2r, Ocel1, Ecm2, Tff2, Bdkrb2, Egln3

Down-regulated or lower (93):
Col4a6, Cnga2, Agr3, Drc12, Ifi209, Cntn1, Gpnmb, Ccl19, Mir301b, Nxpe2, Itga9, Bpifa1, Cda, Asah1, Raet1e, Ccn1, Chst4, Serinc2, Sfn, Syt14, Ooep, Nek2, Trav12-2, MIR499A, Tcea3,
Gzmk, Disp2, GMCL2, Atf3, Slc4a1, Cd300e, Azgp1, Cdhr3, Mir200b, Fn1, Krtap5-3, Slc6a2, Mcm6, Tbata, Defa3, Krtap20-2, Ppbp, Vwf, Nxpe4, Cyp26b1, Cxcl9, Spp1, Scgb1c1, Myrip, Cst8,
Jak3, Gdpd2, Fmo3, Zbtb16, Fanca, Lypd2, Sash3, Alb, Clec4e, Treml4, Smpdl3b, Map3k6, Sprr1a, Glp1r, SULT1D1P, Pcp4l1, Unc5a, Plcxd3, Ahsp, Cd300lg, Serpinb10, Slc25a19, Spink2, Trim29, Pttg1,
Defa6, Apoc2, Ccl5, Hamp, Sox11, Mir505, B3gnt3, Ccl17, Spag11b, Tnr, Adamdec1, ADGRE4P, Calml4, Crnde, Cd300ld, Adam28, Rab6b, Sh3bgrl3
